Organism: Homo sapiens
Source: Enrichr library LINCS L1000 Chem Pert
Set type: genes differentially expressed after treatment with a drug or compound
Resource: https://clue.io/

Up-regulated or higher (189):
GHR, CCR9, AMHR2, TEDC2, MXI1, AVP, AMDHD2, DCLK1, OGFRL1, FLII, CTNNA1, ISOC1, PLEKHJ1, FRS2, MIA2, BTF3P11, EPS8L1, APBA1, DNMT3L, CCL19, ENSA, YBX1, COL18A1, DPM2, ANP32A,
COQ8A, DSG2, DST, TAF7L, BTF3, AKAP17A, CD164, STUM, C6orf120, DCUN1D4, BATF, ZNF83, SDHAF3, CTBP2, CHRDL1, PRKCQ, FOXO4, CACNA1F, GTF2H3, EPHA3, CREG1, VWA7, KIR3DL1, COPS7B, GNAI3,
CD2BP2, NEU2, TAF9B, EXOC7, CXCL11, CLU, ZNF862, ANGPTL2, APEH, ZXDB, AP1S1, MPIG6B, BRMS1, PPP6R1, GRK6, ABCC3, FBXO24, EN2, ARID1A, BEST2, CLEC16A, ZNF91, CD163, HLA-C, ZNF821,
GNAI2, CFH, ZNF586, CCDC144A, ITGA2, CPNE6, IGHM, CRH, MACROH2A1, CTBP1, APOE, BIRC2, GADD45A, F10, AKR1C2, ZWILCH, NOTCH1, ATP6V0A2, CMPK1, IMP4, ELP4, CCNA1, ASRGL1, PPIG, IGFBP1,
ARHGEF18, RASA1, DR1, ZWINT, CALCRL, H2AX, DUSP22, BNIP3, RIPOR1, NFIB, H2BC13, ALG12, HOMER3, BICC1, FCGR2C, CUL4A, CREBL2, PACSIN3, FOXJ2, GRN, CHRNA2, GRTP1, ACADL, AQP4, ASMTL,
CEP68, MAP3K4, DICER1, CACYBP, CD3E, CCL8, PLS1, CEP72, RAB3GAP2, NAXD, APBB2, NPM1, HSPH1, COL1A1, APIP, EIF2D, C10orf95, SPIDR, DMTN, PTPRC, ELK1, C1QB, ADSL, CCNA2, TRIM2,
KCNF1, COPS8, SLC17A7, CD8B, BAX, CHIT1, DMAC2, ZXDC, DDR1, DUSP1, CA12, LAMA3, DHX38, AURKA, HERC6, CTSS, GOLGA1, VCAM1, KAT2B, DENND5B, DBH, CSNK1G2, ARL4C, PTK2B, HIGD1B,
DNAH3, FOSL2, ABR, AKR1C3, ALDH18A1, CRISP1, PROM1, ART3, ARHGAP28, DDX52, HSP90AA1, DHRS12, WWC2, CEP85

Down-regulated or lower (145):
- ATP2C1 (ATPase secretory pathway Ca2+ transporting 1)
- ASGR1 (asialoglycoprotein receptor 1)
- ELK4 (ETS transcription factor ELK4)
- ZSCAN16 (zinc finger and SCAN domain containing 16)
- FHL2 (four and a half LIM domains 2)
- ZP2 (zona pellucida glycoprotein 2)
- CGA (glycoprotein hormones, alpha polypeptide)
- FERMT2 (FERM domain containing kindlin 2)
- FGA (fibrinogen alpha chain)
- AGPAT5 (1-acylglycerol-3-phosphate O-acyltransferase 5)
- NUSAP1 (nucleolar and spindle associated protein 1)
- CUL9 (cullin 9)
- PRR14L (proline rich 14 like)
- ZNHIT1 (zinc finger HIT-type containing 1)
- COA1 (cytochrome c oxidase assembly factor 1)
- TUBB6 (tubulin beta 6 class V)
- ZNF839 (zinc finger protein 839)
- RPAP1 (RNA polymerase II associated protein 1)
- ERAP1 (endoplasmic reticulum aminopeptidase 1)
- ZNRF4 (zinc and ring finger 4)
- ZNF93 (zinc finger protein 93)
- KCND3 (potassium voltage-gated channel subfamily D member 3)
- P2RY13 (purinergic receptor P2Y13)
- HRH3 (histamine receptor H3)
- CROCC (ciliary rootlet coiled-coil, rootletin)
- RFX5 (regulatory factor X5)
- H3C8 (H3 clustered histone 8)
- APAF1 (apoptotic peptidase activating factor 1)
- DDX3X (DEAD-box helicase 3 X-linked)
- CASP3 (caspase 3)
- DDX43 (DEAD-box helicase 43)
- DOCK6 (dedicator of cytokinesis 6)
- PDE4DIP (phosphodiesterase 4D interacting protein)
- TMPRSS3 (transmembrane serine protease 3)
- HUS1 (HUS1 checkpoint clamp component)
- AASDHPPT (aminoadipate-semialdehyde dehydrogenase-phosphopantetheinyl transferase)
- CMKLR1 (chemerin chemokine-like receptor 1)
- TBC1D9 (TBC1 domain family member 9)
- CCNT2 (cyclin T2)
- DAXX (death domain associated protein)
- MYO10 (myosin X)
- METRN (meteorin, glial cell differentiation regulator)
- DBP (D-box binding PAR bZIP transcription factor)
- ACTR5 (actin related protein 5)
- CLCNKB (chloride voltage-gated channel Kb)
- METTL4 (methyltransferase 4, N6-adenosine)
- CASP1 (caspase 1)
- GNPAT (glyceronephosphate O-acyltransferase)
- CRHR2 (corticotropin releasing hormone receptor 2)
- ARHGAP32 (Rho GTPase activating protein 32)
- KCNK5 (potassium two pore domain channel subfamily K member 5)
- TRIO (trio Rho guanine nucleotide exchange factor)
- SMNDC1 (survival motor neuron domain containing 1)
- QKI (QKI, KH domain containing RNA binding)
- FAM171A1 (family with sequence similarity 171 member A1)
- TSPAN3 (tetraspanin 3)
- ARHGEF17 (Rho guanine nucleotide exchange factor 17)
- LOC100170939
- SGF29 (SAGA complex associated factor 29)
- KLK8 (kallikrein related peptidase 8)
- FOXM1 (forkhead box M1)
- AGK (acylglycerol kinase)
- JMJD6 (jumonji domain containing 6, arginine demethylase and lysine hydroxylase)
- BAZ2A (bromodomain adjacent to zinc finger domain 2A)
- KBTBD2 (kelch repeat and BTB domain containing 2)
- TCERG1 (transcription elongation regulator 1)
- CHD3 (chromodomain helicase DNA binding protein 3)
- HIF1AN (hypoxia inducible factor 1 subunit alpha inhibitor)
- HLA-DRA (major histocompatibility complex, class II, DR alpha)
- ATP2A3 (ATPase sarcoplasmic/endoplasmic reticulum Ca2+ transporting 3)
- PUS7L (pseudouridine synthase 7 like)
- PPM1H (protein phosphatase, Mg2+/Mn2+ dependent 1H)
- RAC2 (Rac family small GTPase 2)
- HS3ST3A1 (heparan sulfate-glucosamine 3-sulfotransferase 3A1)
- DIMT1 (DIM1 rRNA methyltransferase and ribosome maturation factor)
- B3GALT1 (beta-1,3-galactosyltransferase 1)
- ATP9A (ATPase phospholipid transporting 9A)
- CLIC3 (CLIC family member 3)
- OXA1L (OXA1L mitochondrial inner membrane insertase)
- YRDC (yrdC N6-threonylcarbamoyltransferase domain containing)
- ZNF84 (zinc finger protein 84)
- SMIM2 (small integral membrane protein 2)
- ADD3 (adducin 3)
- PTPRK (protein tyrosine phosphatase receptor type K)
- ALX3 (ALX homeobox 3)
- ACTR2 (actin related protein 2)
- ZZEF1 (zinc finger ZZ-type and EF-hand domain containing 1)
- DNAI2 (dynein axonemal intermediate chain 2)
- NOSIP (nitric oxide synthase interacting protein)
- DEGS1 (delta 4-desaturase, sphingolipid 1)
- FBXO11 (F-box protein 11)
- DMAC2L (distal membrane arm assembly component 2 like)
- ASMT (acetylserotonin O-methyltransferase)
- B3GNT1
- HMG20B (high mobility group 20B)
- PRR15L (proline rich 15 like)
- GAL (galanin and GMAP prepropeptide)
- GPR161 (G protein-coupled receptor 161)
- ZYX (zyxin)
- MVB12B (multivesicular body subunit 12B)
- LPGAT1 (lysophosphatidylglycerol acyltransferase 1)
- ZRSR2 (zinc finger CCCH-type, RNA binding motif and serine/arginine rich 2)
- NOC2L (NOC2 like nucleolar associated transcriptional repressor)
- MOG (myelin oligodendrocyte glycoprotein)
- EPHA3 (EPH receptor A3)
- BMP4 (bone morphogenetic protein 4)
- STAT5B (signal transducer and activator of transcription 5B)
- ZPBP (zona pellucida binding protein)
- VAV3 (vav guanine nucleotide exchange factor 3)
- ARHGAP25 (Rho GTPase activating protein 25)
- ARAP2 (ArfGAP with RhoGAP domain, ankyrin repeat and PH domain 2)
- BAHCC1 (BAH domain and coiled-coil containing 1)
- ALDOC (aldolase, fructose-bisphosphate C)
- DPH5 (diphthamide biosynthesis 5)
- DSP (desmoplakin)
- ZSCAN12 (zinc finger and SCAN domain containing 12)
- CYFIP2 (cytoplasmic FMR1 interacting protein 2)
- ATP6V1C1 (ATPase H+ transporting V1 subunit C1)
- GNPDA1 (glucosamine-6-phosphate deaminase 1)
- CYP2A7P1 (cytochrome P450 family 2 subfamily A member 7 pseudogene 1)
- KRT19P2 (keratin 19 pseudogene 2)
- ADSL (adenylosuccinate lyase)
- TMCO1 (transmembrane and coiled-coil domains 1)
- DICER1 (dicer 1, ribonuclease III)
- DKK3 (dickkopf Wnt signaling pathway inhibitor 3)
- NALF2 (NALCN channel auxiliary factor 2)
- ATP6V0E1 (ATPase H+ transporting V0 subunit e1)
- RAB3GAP1 (RAB3 GTPase activating protein catalytic subunit 1)
- DCAF8 (DDB1 and CUL4 associated factor 8)
- ARID4B (AT-rich interaction domain 4B)
- NPRL3 (NPR3 like, GATOR1 complex subunit)
- EHD2 (EH domain containing 2)
- LINC01565 (long independently transcribed non-coding RNA 1565)
- CD3G (CD3 gamma subunit of T-cell receptor complex)
- EIF4A1 (eukaryotic translation initiation factor 4A1)
- TRAPPC6A (trafficking protein particle complex subunit 6A)
- CCHCR1 (coiled-coil alpha-helical rod protein 1)
- CISD1 (CDGSH iron sulfur domain 1)
- MNAT1 (MNAT1 component of CDK activating kinase)
- HFE (homeostatic iron regulator)
- CD4 (CD4 molecule)
- CBLB (Cbl proto-oncogene B)
- HLA-DMA (major histocompatibility complex, class II, DM alpha)
- POLR1HASP (POLR1H antisense, pseudogene)
- ARHGEF12 (Rho guanine nucleotide exchange factor 12)

Set: CPC012 MCF7 6H-BRD-K13810148-10.0
